Gene list: BRD-K49666076
Species: Homo sapiens
Database: Harmonizome dataset LINCS L1000 CMAP Chemical Perturbation Consensus Signatures
Set type: small molecule perturbation
Association: gene-small molecule associations by differential expression of gene following small molecule perturbation
Measurement: gene expression by L1000 assay

Increased expression (222):
ABCG1, SSBP2, MACROH2A1, UBASH3A, LYST, SOX11, ROR1, LRRC1, HLA-DMA, DZANK1, TMEM255A, ZNF227, SNX16, PRCP, TKTL1, IGSF3, FBXL7, ZHX3, SOX30, PPWD1, HLA-DPA1, TMEM134, COCH, PSMB8, TCF12,
IFI16, MARK4, UBE2L6, PLA2G12A, DHX40, IDH1, ZNF177, ATP10D, SCN3A, SOAT1, INTS8, SLC6A15, LDB1, PHKB, UPF3A, BBS4, BBS7, SPG11, GTF2A2, METTL25B, MPPED2, CADM4, UPF2, C1QTNF3, DYRK2,
TRAPPC11, HBE1, EFHC2, MAGEA11, NDUFB4, ZNF112, GLT8D1, SMC4, NEK7, SRPX, CLEC2D, RPLP0, DENND4C, RNF19A, HSD17B4, LAMB4, NEK9, OAT, ATRN, DBT, MINAR1, ATP4B, ANKRA2, PCYOX1L, CDKN1C,
PDZRN3, SNAP23, SLC16A10, ING2, MATCAP2, RPGRIP1L, NECAP2, EXOC6B, FZD3, PSMB9, ZNF334, RRAGA, AP4E1, DOCK1, DLX4, SPAG1, CSPG4, DGKA, LRBA, SLC37A4, PAPSS1, DNASE2B, SKIC3, RPS19, SEMA3A,
TPP2, RAG1, SYCP2, MAGEC1, LNPEP, YWHAQ, STAM2, TJP1, SERPINE2, MFSD6, GNPTAB, GCAT, PATJ, P2RY1, CWH43, PI4K2A, REPIN1, RASA1, KANK2, PIAS1, ENAH, DSG2, USP24, SPARC, NDUFAF3,
CBFA2T2, AP3B1, SGMS1, PEX1, LHFPL2, GALT, B2M, LAMA4, RPS4X, RHOT1, RAD21L1, EYA1, ARHGAP29, CARS2, SEC13, H2AC25, NPHP4, RAB23, ZNF133, VKORC1, KLF3-AS1, DKK3, CLTA, TSFM, MAGEC2,
ARL6IP5, EXD2, ACAD8, UFSP2, MXI1, BTN3A2, NPY2R, APOOL, DCT, IL2RG, UBE2E1, NLRP2, AUH, RAB9A, SNAPC3, TOM1L1, TNFSF12, ZNF234, CHMP5, CT62, VPS13B, CRYBG2, TUBAL3, ORC3, LAMB1,
SORBS2, TOP2B, RPGR, HS3ST3A1, MELK, KNL1, APOC1, CNTLN, RGS10, GPR85, RGS20, RHOA, IFT140, PDE6D, MACIR, MROH9, ATP6V1F, ERMP1, ECH1, CPOX, CSGALNACT1, ETHE1, EEF1AKMT3, NDUFAF1, HPF1,
ZNF223, CALCOCO2, FAM117A, OPRM1, TUBGCP5, POFUT2, SRP14, TCEAL9, RPS2, RFX7, DONSON, EHBP1, ODAM, CTLA4, NUMB, UNC5C, RDH11, DOCK9, EFNA4, SCAPER, ORMDL2, ALDH9A1

Decreased expression (342):
KIF5A, MSRA, GRIN2A, CNTN2, RPIA, GPR50, OLA1, POU5F1B, RNF208, DNAAF8, SIGLEC5, DENND2D, MPPED1, KCNJ9, GABBR2, OR10H3, SLC27A2, F2RL2, THNSL2, SPRY2, GPRC5D, SLC7A2, SHBG, CIT, HPD,
AOC1, EDA2R, MYBBP1A, SLC6A13, TMEM176A, SEH1L, GET1, PGLYRP4, SOWAHC, PAX1, GPR52, CRYBB3, SLC66A2, GPR3, BRMS1, CASR, PRR34, AMPH, FRMD1, BTN2A3P, SLC22A6, GRIN1, HAAO, PFKFB1, TTPA,
MCUR1, DRICH1, PRY, MYH7B, WNT11, SLC20A1, CSF3, TRH, ARHGEF15, SRSF6, ARPC5L, NEUROD6, PLA2G2E, AAK1, RAB35, SERPINA1, CHRM4, DGCR5, ADCYAP1, CCNP, OR1D2, EXOC3, SLC12A4, NEURL1, BPI,
KRTAP5-8, GJD2, HNRNPA3, PGLYRP1, FLT3, HOXA5, SLC1A7, WDR77, SLC2A9, GLRA2, NCR2, TUBA8, SPTB, NDOR1, SLC24A2, GBA3, INO80D, ITIH2, SFTPC, KLC2, DSCAM, GLYAT, TUBB3, ZMAT4, RHO,
DIPK2B, OR2C1, FTCD, GPX2, SF3A3, PKD2L1, ARTN, CHRNB2, TRPV5, POLR3C, WDR18, LHX3, WDR43, NDUFAF4, DEFA4, RBBP8, RPH3A, SRPRB, HOXB5, TTC22, RAB6B, NPHS2, ATIC, GTPBP3, PTPRT,
MT4, SLC16A8, PTGDS, CAMK2A, ORM1, MAST1, RUNX1, HOXA4, PRPH2, GSTM5, NUP88, TMPRSS6, POU5F1P3, SNCB, MS4A3, RAP2B, CHD7, KIR3DL3, CEACAM8, TFE3, CDV3, TTC27, CLN8, DNTTIP2, C5,
SLC17A1, COA7, PDE1A, C1orf216, MMP24, SYN1, TEC, CTNNA3, ZNF507, S100G, ADIRF, NHLH1, MAPK13, PLEKHJ1, TMEM176B, GABRA1, DNAJA4, FOXRED2, SUB1, LMX1B, KIR2DL1, GPD1, DNAH2, GSK3A, OR2H1,
P2RY6, KCNQ3, GRPR, MAP3K19, PDE4C, URB2, PRG2, NUDT3, HBD, DDN, CDK10, RDH14, SLC17A7, SLC22A2, ANKRD34C, GMEB2, MAS1, ABHD14A, DRC4, HSPB6, LINC01587, C4BPA, OR1G1, ABL2, RNF126P1,
TOMM20, ASCL3, GPR137, FMO4, FTO, FAM107A, PARM1, FRAS1, ST7L, HTR2A, E2F1, PRG3, SYNGR1, CAV3, GABRD, ACKR3, IGF1, PRKCE, SERPINF1, ASIP, RGS6, GP9, SLC8A2, KCMF1, OR52A1,
YTHDF2, KHDRBS3, MEGF9, CYP4A11, RNF25, SERPINB10, MC1R, RBM14, TMEM183A, ZPR1, TIMCC, HDAC11, SCN10A, SLC5A2, NAV3, UTP20, ARG1, KRT9, HTT, MYL3, HBB, MASP2, HTR3A, TUB, NEUROD2,
GJB4, SLC35H1, GOLIM4, TPSG1, BHMT, KRT23, OGFOD1, ADAMTS12, ADGRA3, THRB, PPRC1, TRAF2, PAX7, FSHR, CHRM5, DNASE1L3, CBFA2T3, TNNT3, FZD8, TSR2, ERAL1, BMP2, TINAGL1, AVPR1B, IRF2BP1,
TEX13B, TSPO2, NME8, TSSC4, KMT2D, KCNMB4, MMP9, SCAMP5, NEUROD4, GNAT2, CFDP1, LGMN, LENEP, TRIM29, HSPB8, PDZK1, EIF2S1, ICOSLG, TPBG, SEMA6B, GDAP1, FUT6, CHPF, TMEM59L, TXNL1,
ABCA2, PTPN6, SLC17A3, ATP2A3, CACNG3, CPNE6, KRT16, KANSL3, IHH, GRM4, IL33R, DPM2, ATP2B3, TAOK2, LAMB3, ADGRG3, LAX1, CFAP74, SCNN1D, BRSK2, APBA3, CBLN1, THAP4, FOXN2, BYSL,
IL19, LPCAT1, CHRNA2, PSMD7, ARHGEF16, ARAF, MT1F, RNASE1, LINC01565, BIRC5, MYBPH, GNG13, BHMT2, PRDM14, IL22, SYT2, ALOXE3
